Organism: Homo sapiens
Source: Enrichr library LINCS L1000 Chem Pert
Set type: genes differentially expressed after treatment with a drug or compound
Resource: https://clue.io/

Up-regulated or higher (28):
- ARFGAP1 (ARF GTPase activating protein 1)
- ARSD (arylsulfatase D)
- CAPNS1 (calpain small subunit 1)
- CDH3 (cadherin 3)
- CERK (ceramide kinase)
- COPS8 (COP9 signalosome subunit 8)
- CPOX (coproporphyrinogen oxidase)
- DBP (D-box binding PAR bZIP transcription factor)
- DSN1 (DSN1 component of MIS12 kinetochore complex)
- FERMT2 (FERM domain containing kindlin 2)
- FGFR3 (fibroblast growth factor receptor 3)
- FN1 (fibronectin 1)
- FOXM1 (forkhead box M1)
- HSPG2 (heparan sulfate proteoglycan 2)
- IGHM (immunoglobulin heavy constant mu)
- INHBE (inhibin subunit beta E)
- INO80B (INO80 complex subunit B)
- KBTBD2 (kelch repeat and BTB domain containing 2)
- LPCAT4 (lysophosphatidylcholine acyltransferase 4)
- MLEC (malectin)
- MTCL1 (microtubule crosslinking factor 1)
- NFIB (nuclear factor I B)
- NR4A3 (nuclear receptor subfamily 4 group A member 3)
- OSBPL7 (oxysterol binding protein like 7)
- PPAN (peter pan homolog)
- PREPL (prolyl endopeptidase like)
- RBKS (ribokinase)
- VCL (vinculin)

Down-regulated or lower (21):
- ACO2 (aconitase 2)
- AKR1C1 (aldo-keto reductase family 1 member C1)
- ARHGAP25 (Rho GTPase activating protein 25)
- ARPP19 (cAMP regulated phosphoprotein 19)
- ATF7IP (activating transcription factor 7 interacting protein)
- B4GALT7 (beta-1,4-galactosyltransferase 7)
- BCAT1 (branched chain amino acid transaminase 1)
- CALD1 (caldesmon 1)
- CDC5L (cell division cycle 5 like)
- CEP97 (centrosomal protein 97)
- DHRS2 (dehydrogenase/reductase 2)
- DNAAF2 (dynein axonemal assembly factor 2)
- DOK4 (docking protein 4)
- GH1 (growth hormone 1)
- GOLPH3 (golgi phosphoprotein 3)
- KDSR (3-ketodihydrosphingosine reductase)
- PRB1 (proline rich protein BstNI subfamily 1)
- REX1BD (required for excision 1-B domain containing)
- ZSCAN12 (zinc finger and SCAN domain containing 12)
- ZSCAN18 (zinc finger and SCAN domain containing 18)
- ZYX (zyxin)

Gene list: CPC006 HA1E 24H-cjd-fun-4-2-10.0
